Gene list: CPC009 PC3 6H-BRD-K45205755-10.0
Species: Homo sapiens
Database: Enrichr library LINCS L1000 Chem Pert
Set type: genes differentially expressed after treatment with a drug or compound
Resource: https://clue.io/

Up-regulated or higher (7):
GYG2 IFNA2 PTK2B COCH DBH CENPN WASHC3

Down-regulated or lower (1):
- NRG1 (neuregulin 1)
